Daunorubicin-3.25 mg/kg in Saline-Rat-Kidney-1d
Rattus norvegicus, Enrichr library DrugMatrix

Set type: genes differentially expressed in rat or human cells and tissues after a compound
Resource: https://ntp.niehs.nih.gov/drugmatrix/

Up-regulated or higher (346):
Pde2a, Sfr1, Pkd2, Klf9, Aldh3a2, Cbx6, Atp5mc2, Dnpep, Slc6a8, Prph, Taldo1, Csad, Cyb5a, Srrm2, Acsl3, Prkaa2, Cyp4a8, Gstp1, Puf60, Itih4, Fgf2, Wbp2, Asgr2, Agpat1, Dapk1,
Ccr5, Bsg, Ubr4, Hexa, Swi5, Tfg, Pttg1ip, Vapb, Dio1, Nomo1, Dao, Plcg1, Atp6ap2, Mxd4, Camk2n1, Mbd3, Pcyt1a, Uap1l1, Orm1, Cp, Herpud1, Hspa8, Rest, Gclc, P4hb,
Amfr, Adora1, Sars1, Clcn1, Espn, Dusp2, Arhgap8, Cyp1b1, Glyatl2, Tsc2, Ankrd13c, Rps11, Pklr, Septin4, Cyp1a1, Ctdsp1, UGT1A6, Bkgd, Rin2, Rai14, Cdhr5, S100b, Slc3a1, Mgat3, Tnpo3,
Akr1a1, Epcam, Pck1, Araf, Psmd2, Hrk, Coa5, Psma4, Cisd1, G6pc1, Lrpap1, Pnpla2, Slc22a2, Phlda3, Wdr83os, Numb, Mgat1, Gsta2, Kcna2, Retsat, Adi1, PTHR1, Per1, Lamtor1, Slx9,
Minpp1, Cndp1, Acadvl, Cpt1a, Fbxo21, Cpd, Rab11fip5, Osgin1, Acaa1b, Banf1, Ddc, Srsf5, Cog2, Ark2c, Atp1b1, Chst10, Nfe2l2, Tcea3, Hmgn1, Fxyd2, Cryz, Rpl23, Pkig, Gss, Pts,
Thnsl2, Kti12, Aifm1, Isg20l1, Brd2, Gdf15, Adam15, Anpep, Rps20, Cxxc4, Hand1, Hcfc1r1, Gldc, Eif5, LOC120101643, Abhd14b, Ppp1r1b, Nr2f6, Dohh, Rhog, Wfdc2, Polr2i, Pah, Gsta3, Odc1,
Tnfsf12, Slc25a10, Rapsn, Isca2, Sparc, Apcs, Cnpy3, Asic3, Tln2, Grem1, Vdr, Snw1, Hal, Pccb, Pip5k1c, Ccnk, Tmed10, Sumo3, Fth1, Hipk2, Pitpnb, Katnbl1, Cavin3, Nat8f3, Rab17,
Man2c1, Atrnl1, Selenop, Rps15, Cryab, Usf2, Bnip3l, Sert1, Sms, Egf, Rpl12, Avpr2, Emc6, Pcsk7, Map2k5, Copa, Grn, Grik5, Ppm1f, Adra2b, Arl1, Svip, Capn15, Mpnd, Nit1,
Rps6, Rab29, Bsnd, Rnh1, Tsc22d1, Hprt1, Rarres2, Lgals3bp, Prpsap2, P2rx2, Eef2, Aspg, Gars1, Ptpn7, Tst, Rpl10, Usp2, Hmga2, Pcbp1, S100a1, Nherf1, Sptbn1, Manba, Isyna1, Baat,
Rnf10, Ethe1, Mgst1, Rpl6, Tpsb2, Ivd, Gstt3, Ctsd, Kcnt1, Nptxr, Haao, Plpp3, Pgk1, Igfbp3, Unc5a, Ccng1, Tmem141, Pcmtd2, Rbpms2, Galnt5, Iah1, Glmp, Cycs, Cxxc5, Sec31a,
Slc22a12, Cotl1, Vipr1, Gnb1, Ugdh, Serp1, Hscb, Ppp1r18, Sypl1, Mgmt, Cdc5l, Copz1, Slc17a5, Nsmaf, Ibsp, Smad5, Pmvk, Acss2, Psme1, Mag, Tyro3, Adh1c, Bpnt1, Rapgef5, Fbln5,
Mrps5, Esd, Hpn, Faap24, Lamp1, Akr7a3, Ncoa3, Rbp1, Dusp7, Sf3b2, Hemgn, Pmpca, Ywhag, Vdac2, Tns1, Txndc15, Rnpep, Ip6k1, Mrfap1, Sh2b1, Klc1, Acsl4, Ppp2ca, Furin, Khk,
Slc7a12, Abtb2, Arf5, Cd99l2, Slc6a18, Smco4, Abhd17c, Papss1, Cand1, Samm50, Ap2m1, Fahd2a, Psma1, Ywhah, Dst, Efr3a, Rab11a, Med25, Cxcl12, Sdcbp, Ntpcr, Hspbap1, H1f0, Grm7, Slc19a1,
Slpi, Slc7a1, Arl2bp, Pdia3, Ccdc47, Igfbp5, Dlc1, Upb1, Mmp2, Btf3, Rnf5, Sod1, Gal, Btbd2, Tbca, Abcb6, Pitpnm1, Kmt2b, Mpc1, Suclg1, Hspa5

Down-regulated or lower (254):
Aadat, Acaa2, Acadm, Acat1, Acsm2, Acta2, Acy1, Add3, Adss2, Auh, Ahcy, Alad, Aldh6a1, Anapc11, Anapc5, Anp32a, Anxa1, Apoo, Arl6ip5, Arpin, Aspa, Atp5f1a, Atp5f1c, Atp5mc1, Atp5mc3,
Atp5mf, Atp5po, Atp6v1a, Atp6v1f, Bcap31, Bckdhb, Bdh2, Brk1, Bzw1, C10h5orf15, Ca2, Ca3, Calb1, Calm2, Calml4, Canx, Cd63, Cd74, Cdc50a, Cdo1, Ces1c, Chchd3, Chpt1, Chtopl1, Ciao2a,
Cisd2, Clta, Cltc, Cltrn, Cmpk1, Cops4, Cox14, Crtap, Crym, Dcn, Defb1, Dgkg, Dpp7, Eci3, Ehd1, Eif2s2, Eif3a, Elovl1, Enpep, Ephx2, Eps8, Etfb, Etnk1, Ets2, Fhl1,
Folr1, Fuca1, G0s2, G3bp2, Gabarap, Galnt11, Gatm, Gbe1, Gchfr, Gclm, Gdi2, Get4, Ggh, Glb1, Glod5, Glul, Gpr21, Gpx3, Grhpr, Grpel1, Gspt1, Hao2, HIAT1, Hmgb1, Hoga1,
Hrg, Hsbp1, Hsd17b10, Hspe1, Id2, Idh3g, Inmt, Itgb1, Ivns1abp, Jade1, Jtb, Kdm5b, Kiaa1191, Lamb1, Ldha, LOC103690178, LOC120102456, LOC685548, Lrp2, Ltap1, Lypla1, Lyz2, Mat2b, Mcrip2, Mdh2,
Mef2a, Mgp, Mif, Mpst, Mrpl15, Mrpl16, Mrps12, Mrps14, Mrps23, Mrps33, Msantd4, Msrb1, Ndfip1, Ndufb11, Ndufb7, Ndufb8, Ndufs2, Ndufs6, Ninj1, Nipsnap1, Nit2, Nlgn2, Nop10, Npm1, Olfml1,
Pacc1, Palm2akap2, Park7, Pecr, Pfdn5, Phpt1, Pitrm1, Plaa, Plbd2, Plpbp, Pon2, Popdc2, Ppp1ca, Ppp1cc, Ppp2r1b, Prdx1, Prdx2, Prelid1, Psat1, Psmb4, Psmb7, Psmd4, Psph, Ptcd3, Ptpro,
Pyroxd2, Rab5if, Rad23b, Ran, Rbbp7, RGD1561117, RGD1561181, RGD1564906, Rhoa, Rpl29, Rpl32, Rpl35a, Rps10, Rps17, Rps3a, Rps5, Rps8, Rpsa, RT1-Da, S100a4, Sdhb, Sdhd, Selenof, Sephs2, Serf2,
Sh3bgrl3, Slc22a1, Slc25a3, Slc25a52, Slc4a4, Slco1a1, Snrnp27, Snrpb, Son, Sorbs1, Spp2, Stard10, Stmp1, Sult1c2a, Tacr1, Tagln, Tagln2, Tgoln2, Timm13, Tmbim6, Tmed2, Tmed4, Tmed7, Tmed9, Tmem205,
Tmem223, Tmem256, Tmem41a, Tmem50a, Tmlhe, Tomm20, Top1, Tpm2, Tpt1, Trappc2, Trappc6a, Trim35, Txn1, Txnip, Uba2, Ube2b, Ufsp2, Umod, Uqcrc2, Uqcrh, Vdac3, Vegfa, Vps29, Wdfy1, Wwc2,
Ybx3, Zc3h15-ps3, Zfand6, Zfp36l1
